LJP006 MCF7 24H-BMS-345541-3.33
Homo sapiens, Enrichr library LINCS L1000 Chem Pert

Set type: genes differentially expressed after treatment with a drug or compound
Resource: https://clue.io/

Up-regulated or higher (31):
- GDF15 (growth differentiation factor 15)
- CFH (complement factor H)
- AQP3 (aquaporin 3 (Gill blood group))
- NEDD9 (neural precursor cell expressed, developmentally down-regulated 9)
- CLU (clusterin)
- GNB5 (G protein subunit beta 5)
- RAP1GAP (RAP1 GTPase activating protein)
- CD59 (CD59 molecule (CD59 blood group))
- MT1H (metallothionein 1H)
- SRGN (serglycin)
- MT1X (metallothionein 1X)
- PTGDS (prostaglandin D2 synthase)
- CSGALNACT1 (chondroitin sulfate N-acetylgalactosaminyltransferase 1)
- AQP1 (aquaporin 1 (Colton blood group))
- GARRE1 (granule associated Rac and RHOG effector 1)
- TCIM (transcriptional and immune response regulator)
- NDRG1 (N-myc downstream regulated 1)
- ENPP2 (ectonucleotide pyrophosphatase/phosphodiesterase 2)
- DDIT4 (DNA damage inducible transcript 4)
- SDC4 (syndecan 4)
- CDH1 (cadherin 1)
- CHN1 (chimerin 1)
- FGFR3 (fibroblast growth factor receptor 3)
- XAF1 (XIAP associated factor 1)
- RCAN1 (regulator of calcineurin 1)
- MT1HL1 (metallothionein 1H like 1)
- TCEA2 (transcription elongation factor A2)
- H3-3B (H3.3 histone B)
- RNASE1 (ribonuclease A family member 1, pancreatic)
- PRNP (prion protein (Kanno blood group))
- SLC4A4 (solute carrier family 4 member 4)

Down-regulated or lower (35):
ACAT2 AK1 AKR7A2 ARMCX2 ASPN AURKB BRCA1 CCL4 CDC6 CX3CR1 DLK1 EIF5 HLA-DQA1 HMGA2 HMGB3 KCNMA1 KIF20A LAGE3 MFAP4 NDUFB1 NID1 NID2 POSTN PTGIS RGS2
RHOB RMI1 RPA3 SERPINB9 SH3YL1 TCEAL9 TCN1 TCTA THTPA TIMP3
